CRCGN015_MCF10A_48H:O08
Homo sapiens, Harmonizome dataset Carcinogenome Chemical Perturbation Carcinogenicity Signatures

indometacin 33.2 um perturbation at 48 h in MCF10A (Carcinogenome)

Set type: small molecule perturbation
Association: gene-small molecule perturbation associations by differential expression of gene following small molecule perturbation
Measurement: gene expression by L1000 assay

Increased expression (4):
- PRR7 (proline rich 7, synaptic)
- SLC37A4 (solute carrier family 37 member 4)
- MOK (MOK protein kinase)
- NUDT9 (nudix hydrolase 9)

Decreased expression (5):
S100A8, PLK2, STAT1, PPP2R3C, FBXO21
